Organism: Mus musculus
Source: Enrichr library Aging Perturbations from GEO
Set type: genes differentially expressed between older and younger samples
Resource: http://www.ncbi.nlm.nih.gov/geo/

Up-regulated or higher (332):
0610009L18Rik, 0710001D07Rik, 1110038B12Rik, 1810009N02Rik, 1810044D09Rik, 2010320M18Rik, 2310009B15Rik, 2310011J03Rik, 2410006H16Rik, 2600006K01Rik, 5430416N02Rik, 6820445E23Rik, 9130024F11Rik, A730063M14Rik, A930005H10Rik, Loricrin, Abhd17a, Actc1, Prg3, Alkbh6, Alpl, Ankrd23, Ano1, Aplp1, Arf5,
Asprv1, Atp5f1e, Atp5mc2, B9d1, Bad, Banf1, Bax, Bbln, BC002163, BC028528, BC100530, Bglap, Bglap2, Bglap3, Bola2, Bola3, Bpifa2, Bpifb2, Bricd5, C1qbp, C1qtnf4, Cabp2, Cavin3, Ccdc12, Ccdc124,
Cd209f, Cd320, Cd99, Cdkn1a, Cenpv, Cerox1, Cga, Chchd5, Chia1, Chst2, Ciao2b, Cib3, Cited4, Cldn19, Cldn5, Clec2l, Cmtm5, Coa6, Col1a1, Col2a1, Col3a1, Col9a2, Cops9, Copz2, Cox19,
Cox20, Cox7a1, Crtap, Cryab, Cryba2, Crygn, Csrp3, Cst5, Csta3, Cstdc4, Cyp4b1-ps2, Cytl1, D8Ertd738e, Dcpp1, Dcpp2, Dcpp3, Defb25, Dhrs11, Dlk1, Dlx3, Dnajc15, Dnlz, Dpm3, Dtymk, Ear10,
Ear12, Ear3, Ear4, Ear6, Ecrg4, Eef1e1, Elof1, Emc8, Emg1, Enho, Epx, Ercc1, Eva1b, Exosc5, Fa2h, Fam162a, Fam229b, Fam240b, Fbxl15, Fcrla, Fkbp11, Foxd2os, Fxyd3, Gal3st1, Gemin7,
Get3, Gh, Gins2, Gm525, Gng11, Gpx7, Gsta1, Guca1a, H19, H2ac11, H2ac19, H2bc9, H4c1, H4c11, H4c12, H4c18, H4c3, H4c9, Hax1, Hbb-b2, Hras, Hspb2, Hspe1, Ibsp, Icam4,
Ifitm5, Igll1, Ino80b, Isg15, Isg20, Josd2, Kdelr3, Klc2, Klk1, Klk6, Klk8, Krtdap, Lage3, Lockd, Ly6d, Lyz1, Macrod1, Map1lc3a, Marchf2, Med11, Mepe, Metrn, Mettl26, Mgst3, Micos13,
Mid1, Mobp, Mog, Morn2, Mpnd, Mpv17l2, Mrpl12, Mrpl14, Mrpl30, Mrpl40, Mrpl53, Mrpl54, Mrps21, Mrps26, Mrps28, Pip, Mt3, Mtln, Mvb12b, Mxd3, Mydgf, Myl2, Myl3, Nat8f1, Ncmap,
Ndufa6, Ndufa7, Ndufaf2, Ndufb4, Ndufb6, Ndufb7, Nicol1, Nme3, Nme4, Nol12, Nt5dc2, Ntsr2, Nubp2, Nudt8, Ocm, Opalin, Id3, Otor, Otos, Oxld1, Pantr1, Panx3, Pcsk1n, Pdzk1ip1, Pebp1,
Pet100, Phpt1, Pigyl, Pisd-ps2, Plek2, Plekhj1, Pmf1, Pold4, Polr2f, Polr2j, Pop5, Ppdpf, Ppic, Ppp1r11, Ppp1r14a, Ppp1r35, Prl, Prss35, Pth1r, Ptms, Pym1, Ramp1, Rangrf, Rec114, Rerg,
Rfesd, Rflna, Rfxap, Rlbp1, Rnase1, Rnd2, Rnf187, Romo1, Rpl13a, Ruvbl2, Sbpl, Scand1, Sdf2l1, Sdhaf1, Sec61b, Selenow, Serp2, Serpinh1, Sertad1, Six2, Slc25a39, Slco1c1, Smco4, Smim12, Smim26,
Smr3a, Sncb, Snhg18, Snorc, Snrnp27, Sp7, Srm, Ssna1, Sst, Stfa1, Supt4a, Tead2, Tesc, Tff2, Thap7, Them6, Thop1, Timm10b, Timm8b, Tle5, Tmem119, Tmem121, Tmem126a, Tmem160, Tmem234,
Tmem242, Tmem42, Tmsb10, Tomm6, Tomm7, Triap1, Trp53i13, Tshb, Tspo2, Tst, Ttc9b, Ttr, Twist1, Tyrobp, Ube2frt, Ube2v1, Ubl4a, Ubtd1, Vamp8, Vegfb, Vmo1, Vpreb3, Wbp1, Wdr55, Wfdc18,
Wif1, Yif1a, Zfp771, Zmat5, Znhit1, Zswim7, Zxda

Down-regulated or lower (268):
2210419D22Rik 2310007O11Rik 2310033F14Rik 5430406J06Rik 6330407A03Rik 6430548M08Rik 9630025H16Rik 9930031P18Rik Aatk Abca8a Acss1 Actb Adcyap1 Ago2 Agrp Akap12 Alas1 Alcam Apaf1 Aplp2 Appbp2 Areg Arg1 Arhgap32 Arid3a
Arrb2 Atp1a2 Atp1b1 Atp2a1 Atp2a3 Atxn1 Atxn7 AU020206 Avil BC005537 Bhlhe40 Bicral Bpnt2 C230075M21RIK C3 Calca Camta2 Cartpt Cbr2 Ccl8 Ccn2 Cd164 Cd177 Cd274 Cd47
Cdhr1 Cdk6 Celf2 Ces1d Cfap263 Cfap91 Cfb Cfd Cfp Cggbp1 Cidea Cidec Cirbp Ckap5 Cldn1 Comp Copg2os2 Coro1c Csf1 Cxcl13 Cyp1b1 Cyp2a5 Cyp2e1 Cyp2s1 Cyp4v3
D030029J20Rik D16Ertd472e Dbp Ddx3x Eeig2 Ehd1 Eif2ak2 Elavl2 Esm1 F13a1 F2r Fam111a Fcgr4 Fcho2 Fem1b Ffar2 Ffar4 Fgl2 Flrt1 Flvcr1 Fnbp1l Fpr2 Fzd7 Gap43 Gimap7
Glg1 Gm15834 Gp5 Gpd2 Gpr149 Grk2 Gsk3b H2-Aa H2-Ab1 H2-Eb1 H2-M2 Hacd4 Hcfc1 Hectd1 Hoxb4 Hoxb5 Htr3a Igfbp5 Igip Igsf3 Il1r2 Irak3 Irs2 Itga2b Itgb7
Itpr1 Kif21a Klf7 Kmt2a Kng1 Kpnb1 Laptm5 Lgals3 Lipa Lipf Lmo4 Lpgat1 Lrp1 Lrrn1 Ltf Mafg Map3k1 Mast3 Mcpt8 Mdh1b Mecp2 Med12 Mindy2 Mmp12 Mmp3
Mmp9 Mpo Msh6 mt-Nd5 Myh4 Myo1f Myo1g Myo9b Nhlrc2 Nhsl2 Nktr Notch1 Nrip3 Nup210 Ogt P2ry1 P2ry6 Pacs1 Parm1 Pde2a Pdpk1 Pi16 Pik3cg Pirt Plau
Plcg2 Plin4 Pls1 Pom121 Pon1 Ppargc1b Ppp2ca Pram1 Prelp Prkcb Prph Cap1 Ptpn1 Rab27a Rab32 Rab3d Rab6b Rab8b Rap1b Reg3g Rell1 Rgs4 Rims3 Rin3 Rlim
Rpn2 Rsph4a Scamp1 Scamp2 Scd1 Scg2 Scn10a Scn11a Sec14l3 Sema4a Serpina3n Serpinb11 Setd1b Sfrp4 Sftpd Sh3bp2 Sin3a Slc23a2 Slc2a3 Slc38a2 Slc4a1 Slc9a7 Slco2b1 Snx30 Sorl1
Sox9 Sqor Stard4 Stt3a Stx12 Sun2 Syt4 Tab2 Tacstd2 Taok1 Tap2 Tbc1d8 Tbcel Tdrd7 Timp2 Tmcc1 Tmem200b Tmem255a Tmem45a2 Tmx4 Tnfrsf11a Tns3 Tns4 Tomm70a Trp53inp1
Trrap Txnip Ube2d2a Ugcg Vamp2 Vav1 Vcl Vcp Vwa5a Wasl Wipf2 Xist Ywhaz Zdhhc21 Zfhx3 Zfp871 Zic1 Zyx

Gene list: Mouse cochlea 4 weeks vs 45 weeks GSE35234 aging:161
Study: GSE35234
